Set: CAT
Organism: Homo sapiens
Source: Enrichr library LINCS L1000 CRISPR KO Consensus Sigs
Set type: genes differentially expressed after knockdown, knockout, mutation or overexpression of the named gene
Resource: https://maayanlab.cloud/sigcom-lincs/#/Download

Up-regulated or higher (244):
ABCC4, ADAM28, ADAM9, ADAMDEC1, ADGRG6, ADI1, ANPEP, AP1AR, APOBEC3B, APOC2, ASRGL1, ATF1, ATF3, ATP2A3, ATP8B4, BAMBI, BEX1, BEX4, BIK, BIRC5, CADPS2, CAPZA2, CCL20, CCNA2, CCNE2,
CD58, CD69, CDCA4, CDH6, CDK1, CDKN3, CEBPA, CENPM, CENPX, CEP55, CGRRF1, CHN2, CKAP2, CKS1B, CKS2, CLCA1, CLCA4, COL4A5, COMMD8, COPS4, CPVL, CREM, CSF2RB, CXCR4, CYB5R4,
DAXX, DCK, DDX50, DEFB1, DHDDS, DHRS9, DLGAP5, DPYSL3, DTL, DUSP2, EAPP, EEF1E1, ENPP4, EVI2A, EXOSC4, FAM13B, FANCI, FGFR3, FKBP1B, G3BP1, GABBR1, GALC, GAPDH, GATA2, GINS1,
GLCE, GLOD4, GMNN, GNE, GPRASP1, GRB7, GREM1, GSAP, GUCY1B1, HELLS, HMGB2, HMGN4, HOXB2, HPRT1, HSPA13, HSPA14, ID2, IDH3A, IL1R1, INSIG1, ITGA7, ITGB3BP, JCHAIN, KIF11, KLRB1,
KRCC1, KRT19, LACTB2, LGALS1, LGALS2, LPAR1, LPXN, LSM2, LSM5, LYZ, MAD2L1, MAGEH1, MATN2, MATR3, MCAM, MCM6, MCOLN1, MEIS1, MGAT2, MICALL2, MOXD1, MRS2, MSH2, MUC2, MUC4,
MYBL1, NANOG, NAV3, NCAPD3, NDN, NDUFB5, NEIL3, NEK2, NEMP1, NIPSNAP2, NME5, NPY, NR5A2, NREP, NTS, NUDT11, NUP85, NUSAP1, PAK1IP1, PBK, PCGF2, PCLAF, PDE4B, PDSS1, PID1,
PLAC8, PLAU, PLS1, POLE2, PPA2, PPIH, PPP1R3C, PPP3CB, PRC1, PRDX3, PRKACB, PRKAR2B, PTPRD, RACGAP1, RAD54B, RANBP1, RARRES1, RARRES2, RASGRP1, RBM3, RBP1, RCN2, REG1A, REG1B, REG3A,
REV1, RFC3, RFC4, RGS1, RGS2, RMI1, RPA3, RPL39L, RPS4Y1, RPS5, RRM2, RTN2, SALL2, SCG5, SEC23A, SEPHS1, SERPINB2, SKP1, SLC25A14, SLC26A2, SLC26A3, SLC35A3, SLC3A1, SLC44A4, SLC4A4,
SMS, SMYD3, SNCA, SNRPG, SOCS5, SPARCL1, SPC25, SPINK1, SPOCK1, SRGN, SSX2IP, STMN1, SUPV3L1, TARDBP, TBL1XR1, TBX3, TCEAL9, TGIF1, THBS1, TMEM106B, TMEM106C, TMEM14A, TMEM14B, TMEM38B, TMPO,
TMX1, TNC, TPK1, TRPM4, TSPAN12, TSPAN6, TST, TXNDC9, TYMS, UCHL1, VCAM1, VRK1, WNT5A, ZBTB18, ZDHHC13, ZNF124, ZNF217, ZSCAN18, ZWINT

Down-regulated or lower (244):
ACTN1, ACTN4, ADAMTS5, ADAR, ADGRE5, ADGRF5, ADORA2B, AEBP1, AIM2, AK1, ANO1, AP2A2, APOD, AQP3, ARG1, ARPC1B, ARPP19, AUTS2, AZGP1, BGN, BMP4, BRD4, BST2, CA12, CAPNS1,
CARM1, CAT, CD14, CD81, CDA, CDH1, CDIPT, CDKN1A, CEACAM1, CHERP, CHST15, CKAP4, CLEC2B, CLIC3, COCH, COG7, CRABP1, CRABP2, CTR9, CTTN, CX3CL1, CYP4B1, DCN, DENND5A, DLST,
DNAJA1, DNAJC7, DRAP1, DSP, DUSP4, DUSP7, ECM1, EIF3F, EIF4H, EPHX1, EPS8L2, ERBB2, ESF1, F5, FBLN5, FGFR1, FOLR1, FXYD5, GAB2, GBP2, GNAS, GPI, GPM6B, GPRC5A, HERC5,
HERC6, HIRA, HMOX1, HSPA5, IFI27, IFI44, IFI44L, IFI6, IFIH1, IFIT1, IFIT3, IFITM1, IFITM2, IFITM3, IGF2R, IGFBP4, IL32, INHBA, IRF7, IRF9, ISG15, ITGAM, ITGB4, ITGBL1, JUP,
KCNN4, KDM3A, KLF5, KRT1, KRT14, KRT17, KRT5, KRT6A, KRT7, LAMB1, LAMB3, LAMP1, LAP3, LARP1, LEF1, LIMCH1, LRP10, LRP5, LRRFIP1, LTF, LY6E, MAFB, MAGEA12, MAGEA3, MAGEA6,
MARK4, MEF2C, MGRN1, MICAL2, MKNK2, MLXIP, MPRIP, MSX1, MVP, MX1, MX2, MXRA5, MYO6, NAP1L4, NCOR2, NFATC3, NKX2-1, NR2F6, NRN1, NTRK2, NUCB2, OAS1, OAS2, OAS3, OASL,
OXA1L, P4HA2, PAM, PARP12, PCDH9, PDLIM2, PEBP1, PIK3CD, PIP, PLEKHM1, PLIN2, PLPP3, PLS3, PLXNA1, PLXND1, PODXL, POLD4, POLR2I, POLR2L, PON3, PPFIA1, PPL, PRAME, PSMF1, PUM1,
RAB8A, RBM34, RBPJ, RFTN1, RIC8A, RNASET2, RNF167, RRAS2, RSAD2, S100A2, S100A7, S100A8, S100P, SAMD9, SCGB1D2, SCGB2A2, SCNN1A, SCRIB, SEC14L1, SEC62, SERPINA1, SERPINB5, SERPING1, SIDT2, SIRT3,
SLC2A1, SLC67A1, SLC7A5, SLPI, SORBS2, SOX9, SP110, SRPRA, ST3GAL1, SULT1A1, TACSTD2, TALDO1, TENT5A, TFG, TGFA, TGFBI, TGFBR3, THBD, TMCC1, TMEM45A, TNIP1, TNNC1, TNS3, TPP1, TRIM29,
TRIM44, TSPAN4, TUBB2B, TXNRD1, UBE2L6, USP18, USP47, USP7, VCL, VGLL4, VPREB1, VTCN1, WNK1, XAF1, YBX3, ZC3HAV1, ZIC1, ZMYND8, ZNF91
